Organism: Homo sapiens
Source: Harmonizome dataset LINCS L1000 CMAP CRISPR Knockout Consensus Signatures
Set type: gene perturbation
Association: gene-gene associations by differential expression of gene A following perturbation of gene B
Measurement: gene expression by L1000 assay

Increased expression (250):
SSBP2, CXCL12, CA12, LCN2, LTF, PRPF4, CYP1B1, S100A8, RPS4Y1, HTRA1, IPO13, MT1X, PFKFB3, NT5E, CDH1, S100A9, BAMBI, MT1G, ALOX5, ANPEP, MT1F, MT1H, BLNK, UBE2L6, MMP7,
MT1HL1, NEBL, FBP1, KRT19, AQP3, GLDC, SDC1, ESR1, IDH2, RNF167, CYBA, TACSTD2, TFF1, VAV3, CLEC11A, CALB1, CSTA, VTCN1, ACSF2, CTSD, GBE1, SLC1A1, SCGB2A2, PPBP, H2AC6,
PF4, AEBP1, UCHL1, MLPH, CLTB, NRIP3, AOC1, ELF3, PDCD4, PLAAT4, IGLL1, DDIT4, DIPK1A, BRCA1, KCNJ15, BHLHE41, MUC1, TCN1, PCSK1N, HOXC10, PHF1, DCXR, CYFIP2, CD9, RCAN1,
SLC3A1, CDKN1A, BBOX1, KRT15, SLC4A4, PUF60, ARL4C, GABRP, AKAP12, DHCR24, EIF1AY, TRIM8, LAMP5, PNMA8A, SCGB1D2, TMT1A, FXYD2, EYA2, DDX11, SH3YL1, ZBTB18, KCNJ16, E2F2, KRT23, HMGA1,
ITM2C, MMP9, WDR7, DPEP1, GNG7, TRAPPC6A, CAPN1, CAMP, CUEDC2, ITGA5, ARPC4, PLAUR, EHD1, GHR, CTBP2, RAI14, VNN1, KDM5D, CCL5, PITX3, MT1E, GRB14, TBC1D9, MZB1, ATP6V0D1,
BGN, SORBS2, SRPX, TSPAN1, RAP1GAP2, CRABP2, DAXX, UROD, TRPS1, NQO1, FTH1, FOXD1, DIRAS3, CDH3, GRAMD1C, SPDEF, SORL1, SMAGP, ANKRD13C-DT, ELMO3, CELSR2, LEPR, ADD3, UMOD, PTK2B,
ADIRF, GAS1, IGFBP2, RGS10, CDH6, P3H4, CLDN8, MINK1, FKBP10, SCNN1A, TFPT, MME, VCAM1, LGALS3, NOTCH3, ERCC1, IL2RG, S100A12, YWHAE, MFAP3L, ASRGL1, PRODH, ACAT2, CRYM, TSPAN4,
PABPC4, TTC39A, CYP4F3, CFDP1, IGFBP4, SLC5A6, MAL, ALDH8A1, FOS, OGDHL, CLIP2, SFXN1, LYN, MUC5AC, CCND3, BBLN, PAPSS2, EPHB4, TCL1A, MAP2K5, TM9SF3, RAB20, NANS, APMAP, TMPRSS4,
CYRIA, DDAH2, PCCA, EFNB3, RHOC, AP2S1, CEP15, IMPDH2, FLOT2, AGRN, UGT2B28, PTEN, EHHADH, PSMB9, LY6E, NDRG2, CD79A, LY86, SCUBE2, DDX3Y, APOE, NCF1C, CBS, H1-2, BLVRB,
UCP2, CDK14, TFPI2, AREG, TRAF4, LEFTY1, IGFBP5, MLF1, IRX5, SPCS3, PKM, GLYAT, NUDT11, TNNT1, PRR13, TIMM22, SPINT2, AHCY, SFRP1, FARP1, TNFSF13, PAN2, SQOR, SRGN, FST

Decreased expression (249):
XIC, CHAC1, CXCL10, COL15A1, DNAJA3, TIMP3, GNAS, CXCL11, PHACTR2, RHOBTB3, MAGEA3, TNFSF10, LAPTM4B, EPB41L3, CD40, ENPP2, CLEC2B, ITGA6, MAN2A1, P2RY14, BTBD3, PLA2G2A, DKK1, TENT5A, STAT3,
AIM2, CXCL13, MFAP4, FN1, GPC3, CXADR, SOX11, CNN3, IL18, ZBTB35, GNAI1, ANXA3, UGT2B17, CADM1, GDE1, FOXF1, SSX1, GNA11, MAGEA12, TBX3, MEX3D, CAV1, CXCL9, SPARCL1, ID1,
GUSBP3, DYNLL1, PTGIS, CPE, ZNF586, F13A1, GZMA, CD34, PDZD2, COPA, GBP1, GIMAP4, SST, IL13RA2, FASTKD3, ASNS, LUM, RPS6KA3, PRDX2, ITM2A, FOXF2, CREB1, DPP8, ID2, TGFBR2,
CSRP3, MICAL2, BTG3, ALDH7A1, ENPP1, PLAGL2, PSAT1, SRSF1, CD163, MECOM, STXBP6, GIMAP6, SMC1A, NFE2L3, FLT1, MTUS1, SCARB2, C1QA, KIF14, MAGEA4, CREG1, FBN1, LGR5, IFI27, COL4A2,
RPN2, PMP22, TCF7L2, TENT4A, GASK1B, CCR7, PSMD10, FZD6, SEPTIN10, FABP4, HLA-DPA1, MPHOSPH8, CHKB, GPR171, APOB, CREB3L2, ATP9A, CAV2, PLPP1, FGA, CCL8, RHOA, CLDND1, A2M, SFTPB,
PRSS21, PAFAH1B1, NNT, SIRT3, GIMAP5, DLG1, HACD3, IDH3A, NEAT1, MTX2, LMO2, GPR37, HMBOX1, RNFT1, DKK2, MAP7, PAK1, MSX1, PIEZO2, SLC35G2, MS4A4A, KCNK3, AXL, GPATCH8, CALD1,
CHN1, FGFR1, SLC7A11, CBX1, TCTA, RNF6, CAVIN2, BEX3, CPA3, SLC16A1, ANKRD11, EML4, KCTD14, CD93, ZKSCAN1, ARL5A, AGT, EIF4G1, NEK7, TRMT11, CALML5, MAGEB2, IGF2BP3, MYC, HOXD1,
TARS1, TMEM165, GNG11, UCKL1, IFI44L, EGR2, SI, FADD, OGT, CUL1, MERTK, ARHGEF12, PIGG, DOCK9, OAS1, MET, ADH1B, CD55, ACTB, HDGFL3, FTL, CD69, HHEX, MYO5C, TACC1,
MGST2, PIK3C2A, YIPF6, CDH5, PDE3B, PBX1, NBPF10, ZEB1, MBNL3, SLIT2, CCND1, PANK3, KDR, RGS5, ASPH, ARHGAP12, ACSL5, SELENOP, TMEM135, MARCHF1, SNHG14, AHCYL1, SELE, CPD, LIMA1,
REG3A, TMEM204, KMT5B, FSTL1, DDR2, KCNJ2, PHACTR4, FABP1, SOS1, APOC3, MAGEA1, DCHS1, RCAN2, PLAGL1, CHMP5, DHRS2, GARS1, PPP2CB, SPRY1, ELP1, MARCHF7, GYG2, PMM2, PSG5

Set: LGALS16
galectin 16 (NCBI Entrez Gene Database, 148003)
Link: https://ncbi.nlm.nih.gov/gene/148003
